Set: dexamethasone DB01234 rat GSE15563 sample 2713
Species: Rattus norvegicus
Database: Enrichr library Drug Perturbations from GEO
Study: GSE15563
Set type: genes differentially expressed after treatment with a drug or compound
Resource: http://www.ncbi.nlm.nih.gov/geo/

Up-regulated or higher (309):
Dapl1, Col3a1, Ucp2, Cyp2f4, Dsel, Fxyd1, Aqp1, Ccl21, Tagln, Dbi, mt-Nd2, C7, Stmn1, Cd48, Ccdc80, Klra17, Col1a2, Rapgef5, Mamdc2, Ca3, Atp5f1e, Rpl34, Hbb-b1, Eef1d, Plxdc2,
LOC366772, Rpl8, Ctsb, S100a13, Naca, Bpifb1, Tchh, Slc25a5, Angptl1, Itm2b, C3, H19, Col14a1, Uba52, LOC100360491, Tnc, Ifi27l2a, Mrc1, Rpl3, Rasl11b, Rps12, Psma6, Skp1, Urod, Arpc1b,
Ddx6, RGD1564318, Sec14l3, Ucma, Krt15, Cst3, Rpl9, S100a10, Slpi, Cd69, Nfkbia, Anxa8, Klf6, Agrn, Col6a2, Cldn4, Dhrs3, Col8a2, Fibin, Cd53, Ptma, Emcn, Sparc, Aga, Aldh3a1,
Wee1, Rps17, Hspa8, Cnmd, Rbp1, Ifi27, Pdcd6, Rps2, Rpl19, Fcgr2al1, Gusb, Mecom, Adipoq, Mustn1, Capg, Ubxn1, C4a, Anxa6, Serpinf1, Rpl10a, Ly6e, Vamp3, Rpl7, Eif3e, Ppib,
Atp1b3, Rgs10, Myl6, Hmgb1, Fgfbp1, Krt8, Pdia4, Mfap5, Spp1, Plac9, RT1-Db1, LOC363715, Net1, Tnmd, Rpl23a, Gdf10, Zfp521, Enpp2, Mzb1, Gpm6b, U2af1, Rpl38, Abcd3, Trim35, Depp1,
Pdk4, Col9a1, Lgals1, Lgals3, Rpl12, Rps3a, Tmem176a, Krt19, Aspn, Nsa2, Ptgr1, Fxyd5, Cytl1, Ddit4, mt-Co1, Abi3bp, Slc25a4, Sfrp2, Gdpd2, Rnaset2, Boc, Col6a5, Cd74, Rpl30, Pcolce,
Rps3, Rpl7a, Retnla, Ccn3, Rpl4, Vim, Tbca, Rpl23, Plac8, Rps11, Npc2, Rpl36a, Tmem252, Cetn2, Prdx6, Ppt1, Ppic, Mmrn1, Ech1, Clta, Serpinb10, Myl9, Hspe1, Rcn3, Csrp1,
C1qtnf3, Rpl22, Crip1, Rarres2, S100a14, Plod2, Mt2, Scrg1, Col9a3, Tubb4b, Fmo3, Col5a1, Comp, Tgfbi, Atp5f1c, Gstm2, Wif1, Fabp4, Rps19, Selenbp1, Zc2hc1a, RT1-Da, Col2a1, Cdo1, Sfxn3,
Pxdc1, Ltbp2, Anxa1, Ctla2a, LOC683399, Fstl1, Rpl6, Dynll1, Rpl41, Myof, C1qc, Ramp2, Igfbp7, Coxfa4l3, Prdx2, Pebp1, Ccn2, Ubb, Dynlrb2, Postn, Btf3, Hps3, Cavin2, LOC100912470, Snrpd2,
Rpl35, Rps9, Rarres1, Tppp, Actc1, Rpl26, Clic2, Fmod, Rps18, Ypel3, Lrp1, Ogn, Actg2, Pdlim1, Fhl1, Cd9, Col11a1, Rps28, Myc, Calml3, Srsf5, Rbp4, Txnip, Ccl20, Ifitm2,
Tsc22d3, Zbtb44, Thbs4, Col4a2, Rps16, Rnf6, Ski, Terf2ip, Aqp3, mt-Co2, Atp5mc3, Dpt, B2m, Actb, Fbn1, Col1a1, Mpc1, Prelp, Cspg4, Cxcl13, Gpx2, Slc6a6, Ackr3, Rps10, Igsf10,
Col5a2, Cpxm2, Rpl18a, Cd81, Cemip2, Sult1c3, LOC100362543, Gpx7, Mlf1, Rps5, Cct2, Pdzrn3, Alas1, Plaat3, Mfap4, Ifitm3, Rpl29, Loxl1, Tubb2a, Fmo2, Mt1a, Gltp, Rgs1, Plcg1, Fcer1g,
Ctss, Ifi30, Krt5, Chi3l1, Lyz2, Sparcl1, Dkk3, Zfp422, Bgn

Down-regulated or lower (290):
A2ml1, Aass, Abce1, Abhd17c, Acbd5, Acly, Acox1, Acsl4, Adamts4, Agr2, Akr1b15, Aldh1a7, Ampd3, Aqp5, Arg1, Asns, Atf3, Atf4, Atp11b, Atp2a3, Bcl6, Becn1, Bhlhe40, Bpifa1, Bpifa2f,
Bpifb2, Btg1, Cadps2, Calcb, Capn13, Ccl2, Ccl28, Ccl7, Cd164, Cdc50a, Cdk17, Cdkn2aip, Cemip, Cept1, Cfb, Chac1, Chia, Chuk, Clca1, Cldn10, Cldn8, Clec3a, Clk4, Clstn1, Cltc,
Cmas, Cobll1, Col10a1, Coq10b, Cpe, Mcpt1, Creb3l4, Csap1, Cxcl10, Cyb561, Cyfip1, Cyp1b1, Cyp4b1, Dad1, Dhx9, Dmbt1, Dmxl2, Dtx3l, Eif2ak3, Eif4g2, Epcam, Etl4, Ets2, Etv1, Etv3,
F3, Fabp5, Fam110c, Fam171a1, Fam3d, Fetub, Foxq1, Ftl1, Furin, Gadd45a, Galnt6, Gcnt1, Gcnt3, Gem, Gjb2, Glrx, Gp2, Gpr155, Gramd2b, Grem1, Gspt1, H2az1, Herpud1, Hexim1, Hey1,
Hk2, Hmox1, Hnrnpa2b1, Hnrnpab, Hook1, Hs3st1, Hsd17b2, Hspa2, Hspa5, Icam1, Ids, Ier3, Il6, Insig1, Irf1, Irs2, Ist1, Itprid2, Kcnk5, Kdelr2, Klf10, Klf5, Kng2, Laptm4b, Lcn2,
Ldha, Lipf, Litaf, Lmo7, LOC100363987, LOC100911039, LOC100912727, LOC362795, Rhou, Tcim, Hbb-bt, Arln, Lpar6, Lrrc58, Lurap1l, Lypla1, Mageh1, Man1a1, Mansc1, Mapk6, Matn1, Mcpt10, Mcpt8, Mcpt8l2,
Mcpt9, Mdfic, Mgp, Mpzl2, mt-Cytb, mt-Nd3, Myoc, Nabp1, Ncoa4, Nipa2, Nkx2-1, Nmd3, Nqo1, Nr4a1, Nr4a2, Nr4a3, Nucleolin, Nup153, Nxpe4, Oat, Orc4, Oxct1, P4hb, Pard6b, Pdcd4,
Pgam5, Pgrmc1, Pigr, Pip4p2, Pitpnb, Plat, Plec, Plpp5, Plscr1, Pon2, Ppia, Prdx1, Prnp, Procr, Psat1, Psmd12, Ptges3, Ptgs2, Ptp4a1, Rab11fip1, Rab1a, Rabgef1, Rad21, Rbbp7, Rbm3,
Rell1, Retreg1, Larp4-ps1, Hapstr1, Khdc4, Rnf103, Rnf13, Rnf146, Rpl13a, Rpl21, Rpl27, Rps6, Sacm1l, Sarnp, Sat1, Satb1, Scgb1a1, Scgb3a1, Sdc4, Sdcbp, Sec11c, Sec23b, Sec24a, Sec61b, Selenok,
Serinc1, Serp1, Serpina1, Six4, Skil, Slc12a2, Slc16a7, Slc1a1, Slc20a1, Slc25a25, Slc39a7, Slc6a14, Slc7a1, Slfn2, Smgc, Smim14, Sod2, Sorbs2, Sowahc, Sox13, Spcs3, Srgn, Srpra, Srsf1, Srxn1,
St3gal4, Steap4, Stxbp6, Sult1b1, Sypl1, Tbc1d9, Tc2n, Tent4b, Tf, Tfpi2, Timp1, Tmem170a, Tnfrsf11b, Tnfrsf12a, Tob1, Top1, Tp53inp2, Trappc8, Tspan12, Tspan13, Tspan8, Tusc3, Tvp23b, Tyw1, Uap1,
Ubc, Ube2d2, Ube2e3, Ublcp1, Usp54, Vapa, Vmp1, Wwc1, Xbp1, Ywhag, Zbtb1, Zc3h12a, Zcrb1, Zfand2a, Zfp703, Zswim6
